Perturbed factor: Dnmt1 (DataSet_11_206)
Species: Mus musculus
Database: KnockTF
Method: differential expression after knockdown or knockout of a transcription factor or cofactor; direction is not given

Most changed genes, in the source's order (200):
Psmb8, Oas1b, Rptn, Parp9, Cyp2a12, Speer4b, Ctse, Cpa4, Flrt1, Casp1, Dtx3l, Ms4a1, Mx1, Dmbx1, Cpeb1, Kcnq5, Agrp, Slc12a3, Ugt1a6a, Tbc1d21, Klra17, Slc45a1, Evx2, Sec14l4, Cdyl2,
BC048507, Psca, Rhbdd1, Akt3, Slc16a3, Mylk2, Serpinb11, Rpl37, Stfa2l1, Trex1, Tff1, Fxyd3, Gng11, Or5p69, Renbp, Ndufa3, Fgf14, Edil3, Cndp1, Bmp8a, Slc13a5, Stac2, Pla2g12b, Fbxo32, Aebp2,
Acad9, Icos, Stard4, Gnb4, Fut1, 1700016H13Rik, Sipa1, Cabyr, Fn1, Rasl10b, Zdhhc22, Clec2i, Arc, Syngr1, C1qtnf7, Rpl10, Acoxl, Klra1, Scara5, Rtn2, Sh3bp1, Prg2, Bcas1, Cripto, Ppargc1a,
Osbpl5, Gstm5, Mark1, Cox15, Insl6, Heca, Slc6a7, Tagln3, Flad1, Slc35d3, Stt3a, Tpsab1, Camkk2, Krt19, Ift56, Padi6, Akap8, Mag, Dmrtb1, Twsg1, Fas, Lias, Zfp458, Cbr3, 1700037C18Rik,
Ccl6, Chaf1b, Zbtb32, Ssbp2, Dgkz, Amacr, Ptpn20, Gstk1, Tpbpb, Anapc4, Lama5, Ncf1, Tmt1b, Txlna, Zfp251, Rhoq, Kif19a, Nxt2, Zfp189, Tmem138, Cdadc1, Rab11a, Ins2, Mst1r, Maf,
Zcchc12, Prkd2, Negr1, Blvrb, Ptpn9, Hoxb1, Idh3a, Anks3, Exph5, Dpep2, Defb4, Setbp1, Gstt3, Lrrn1, Mtcp1, Dok3, Cdc37l1, Pigo, Neurog3, Clec4f, Dlat, Bcl2l14, Zfp68, Hyi, Tnks,
Slc25a29, Mcoln1, Inmt, Zcchc18, Sgk2, 4930426D05Rik, Syt13, Fkbp9, Mmp23, Nrxn1, Eya2, Gucy1a2, Or2r2, Cdkl3, Col7a1, Bltp1, Picalm, Mbd3l1, Msn, Trpm5, Aldh3a2, Them5, Zfp687, Oplah, Creb1,
Dap, Spp2, Abcg2, Msh5, Tbx2, Magi1, Foxj2, Mpdz, Ranbp3, Mta3, Esrra, Tas2r134, Erbb3, Nek8, Bicd2, Iars2, Imp4, 4933409G03Rik, Cmtm7, Dhx34, Zfp609, Hmgcr, Angptl6, Nme6, Apoa2
